Gene set: CRCGN008_HEPG2_24H:H15
Species: Homo sapiens
Database: Harmonizome dataset Carcinogenome Chemical Perturbation Carcinogenicity Signatures
Description: (2s)-2-amino-4-(ethylsulfanyl)butanoic acid 5.36 um perturbation at 24 h in HEPG2 (Carcinogenome)
Set type: small molecule perturbation
Association: gene-small molecule perturbation associations by differential expression of gene following small molecule perturbation
Measurement: gene expression by L1000 assay

Increased expression (1000):
UBQLN2 EDN1 LOXL1 OXCT1 CXCL2 CCDC85B ADGRE5 E2F2 SLC25A13 YTHDF1 CAPN1 PTPN6 PARP1 FOS SLC75A1 MAMLD1 TIAM1 MUC1 SYNE2 ST3GAL5 CHMP6 HLA-DRA RELB KIFBP INSIG1
RPIA TRAPPC6A DNMT3A SSBP2 EGF ABCB6 SQOR PMAIP1 PRKCH DDR1 PRUNE1 POLD4 SOX2 MAPK1IP1L ITFG1 KIF5C FCHO1 DCUN1D4 CDPF1 CASP2 POLR2I SORBS3 COL4A1 CCL2 CHAC1
PRKCG CCL17 EPHA3 SH3D19 TBPL1 ZCWPW1 GET1 LPAR2 RBM15B VAV3 NFKBIB KIT NFE2L2 ZDHHC13 OXSR1 PRKAG2 UCP2 C2CD2 KDM5A BCAR3 LRP10 PKN1 KCNE4 TBL1X MDM4
BCL7A NARS2 CD82 TRAPPC14 ADI1 LRRC17 CCDC92 TCL1A EMSY TAC4 PELI2 TBL1Y CDKN2A PRCP MEPCE EDN2 OLFML2B MAN2B1 DDX10 ETS1 RWDD2B RBFOX1 CYFIP2 TM2D3 PPME1
MAP3K20 RSF1 CEP57 CD79B GALNT12 ALOX15 FBXO34 ACTR3B BRAF WFS1 BCAS4 LYRM1 TET3 BAZ2B MTA2 GABRD DAZL SCARA3 SETD3 EHD1 STXBP1 CLTCL1 CRK CBL VPREB3
ZBTB18 UBE2H GNB2 MAGIX LOC100652777 EPHX3 BTK CTSV GNA15 SMAD7 SOCS1 RARA MRFAP1L1 CD74 MOSPD3 SPTAN1 C2CD5 SPINT2 NOTCH1 DMTF1 CD40 MRPL49 FIS1 CLNS1A POLD3
RASSF9 GIT1 SUPT16H ZNF589 ZFP36 SERPINB10 SLC26A4 RRS1 TCL1B INO80B AAMDC POLG2 EPHB2 UCN EHMT1 ASL PCYOX1L USP19 TGIF2 CEACAM8 FOXC2 EGR4 PIP5K1C EGR1 CREG1
DHX29 CDC20 GNAT2 MIS18BP1 CDK6 SLC25A2 NEO1 OSGEPL1 ALDH2 SLC17A3 CCDC81 NHLH1 SIPA1L3 MID1IP1 ERBB4 SCRN1 PRODH SFTPB MAP4K2 AFTPH ZIC3 CALML4 SLC25A46 TNFSF11 TM7SF2
SLC6A14 GUCA1ANB-GUCA1A MPZL1 CYP2R1 CDC37L1 CD24 KCNJ12 AMFR NT5DC2 FOXH1 ASMTL PRR3 ATG2A CCL24 PLA2G7 POLM PLPP6 RFTN1 BAX ACR LY75-CD302 MFAP3 TGM5 PSRC1 ACOT13
NREP HERC3 SETD1B PPP2R2A UVRAG MCTP2 ACE2 KDM3B IDUA PAOX IRS1 PSD3 RNF167 FOLR3 RBM47 PAF1 LAMTOR3 SOX9 H1-1 UBA1 CARD14 KCNV2 CEACAM6 ZMIZ1 VRTN
INTS5 P2RX3 GHR TRAPPC8 SEL1L3 MAP1S COL1A2 BPI TRIM32 MMP9 TP53BP2 ALPL SLC16A7 NOTCH3 PCP4 GCNT1 CYTL1 OTUB2 GTF2A1 GABRA6 CASS4 LMNB1 ALKBH4 TBL1XR1 IL10RB
TMPRSS3 NADSYN1 STX1A OR1A2 RGS9BP SH2B2 PPDPF CISH TADA2A SMURF1 ACTMAP HLA-DMA ARK2N PRODH2 TCP11 ZMAT4 DGUOK TMA16 ACTN4 INO80D CDX4 USPL1 KIF20A ZBTB48 FAM222B
ALG8 ARL15 TSBP1 NR1H2 TXNRD1 HLA-DRB1 PPP3R1 DHCR7 NYNRIN ENO3 CCL22 TRPV4 KRT33A NKAIN1 KRT12 MAPKAPK3 DIAPH1 ALCAM INTS6 TMEM243 NPY4R2 ISYNA1 GNG13 ZMYM2 RPA3
AFM GABRG3 FUCA1 OSBP2 FBXO41 CCNB1IP1 TTC33 TACR1 RSU1 DDX6 TDP1 ZYX SIGLEC15 TIMELESS FIP1L1 SZT2 SYN1 KRT31 WDR4 ADIRF MEN1 DNASE1L1 PGAP2 ARMCX2 STBD1
ACTL7B MTF2 PDE11A GK GPBP1L1 IL21R SLC20A2 KCND1 SMPDL3B SIPA1 PHF8 TNIP1 TCF7L1 NCK1 COX15 WDR1 CCNG2 CRISP2 ATP13A1 SPIB PIGB SPATA1 SP3 PRRG4 KCNG2
INPP5J ITGA2 FNDC8 MYO5C MIMS2 EVX1 SLC3A1 CD19 OR1G1 TNP1 LILRA3 HCK POU3F3 ENPP2 RMI1 SLC38A4 NELFA LY6G6F-LY6G6D SEM1 MTAP TMEM106B LTC4S SAV1 SNAI1 ATP12A
SCARB1 KANSL1L L1TD1 MAT2B GSPT2 PEX13 ARHGEF17 SLC37A4 ARHGAP5 NAB2 MOCS3 CCHCR1 SFMBT1 DNAAF2 ATP6V1A NCAPH CORT DEFA4 UNC5C XRCC1 PDGFRB FAM131A POU5F1 AFDN MARK2
CRISP3 SLC35A1 GRAPL KAT6A ZNF212 ELMO1 RBM12B AIG1 TOR3A ADAMTS3 DPF2 TRIP6 HYI EHHADH SLC5A3 KCNJ15 SART1 LGR5 TERF2 ASIC3 ABRAXAS2 FZD8 SPTBN2 DNAH3 ZNF124
ADAM8 MS4A1 ATP1A3 ADH1A PRKCD CRYGD SH3YL1 PRSS23 MAGEB2 HMHB1 SNX7 SV2B NGF CRIPTO3 BAG3 GSTZ1 CLSTN2 H2BC14 CHERP SLC50A1 GRIN2C ADNP DCTN1 SP4 NFATC1
PPARG SERPINA6 OR2H1 INPPL1 SPATA31A3 ZNF257 RNF32 MPPED1 LSM14B TMEM260 USH1C CLEC4A CCDC30 KCNN1 BCORL1 ELF4 HEBP1 SEMA4A ARID4A TIPARP AKAP4 CNN2 BRDT LIMK1 HMGN1
LIN28A NCSTN FAT4 TFF3 MRM1 TAF4 GRM1 BACE1 GATAD2A PAXIP1 KRT75 GABBR2 CCL23 GAB2 ADAMTSL4 NASP SPINT1 CXCR5 CBFA2T3 LOC124903372 HNRNPD REL PADI4 ZNF185 SLC46A3
DOCK2 RASAL1 IL11 TOMM34 RHOB ATP6V1H MSLN HBE1 CRH SERTAD3 SMG7 AFF1 RSPH10B2 CYP4F3 EMC10 ETV1 EYA3 H2AP PER3 LIAS MAGEH1 SPI1 TBC1D1 SF3B2 CDADC1
SNRNP40 PTPN18 GPD2 ACTN3 CCDC70 ST6GALNAC4 GRPR CER1 SLC10A1 BAG1 CUBN FGGY RNF111 GJA3 ANKRD6 SLC5A5 ASCC1 FCER2 SALL1 MLH3 ADPRH NFIX ADGRB1 ARMCX6 PACS1
ARHGEF10L OR1A1 SERPINB3 TJP3 GDPD5 LPAR3 COPS7B CD40LG CNTN2 KDM5D SLBP PDE5A COA4 THTPA CD209 SGCA SNRNP200 BTG3 ARPC1A REXO5 KLF7 STARD7 ELL SPAG5 MAPK8
ASB1 ARPP21 CDK9 L2HGDH DOK1 ITPKC PSORS1C1 SPTSSA GABRR1 SIAH2 MEF2B FBXO7 GFI1 MANBA TTPAL DDN GPR68 RNF38 F7 CRKL LOC128966622 HGD CDK19 PEX11A GPSM2
NFKB1 ENDOD1 CCSER2 CNOT4 SYNGR4 AFG3L2 LRP2 ZNF574 STMN3 TBX4 GP6 ZMYM3 PRKCI SLC12A6 SLC17A1 ARFRP1 SRD5A3 PARM1 APOM WDR62 CRABP2 LSM14A PPP1R16B IL1RN RHBDL1
COL21A1 WFDC2 IL4 XRCC3 CXCR4 BHMT2 SLC16A6 MBOAT7 PARP16 CAVIN3 SUV39H1 SSBP3 SLC6A12 UPF1 IL19 SLC5A2 CD22 BUD31 ACRV1 RNF4 RBMXL2 SMG1 SH3GL2 CTBP2 PRDM5
MED28 LTBP4 SPINT4 APOBEC3F MIS18A LDAF1 KLHL22 SCT JARID2 CDKN1C PCDHB12 OXCT2 ESM1 ACTR2 KDM4D SLC15A2 SYT1 KCNC1 SS18 THOP1 GARRE1 SPATA6L DOCK5 EIF2AK3 PIP5K1A
PIK3CG KLHL2 ZNF532 TOLLIP BDNF RNF170 DIXDC1 GJA8 FAM53B NAB1 ZNF669 LAS1L CRLF2 PIK3CB LCN2 IL4R STK24 PYGL RASA4 DYSF PDE4A DEPDC5 ZNF93 CA12 ZKSCAN2
CNTN6 GDAP1L1 SSTR4 G0S2 PLXNB1 DDX4 SUPT5H TFF1 STIMATE KCNS3 MPIG6B SLCO4C1 PRKACB KRT15 EPB41L4A SNAP29 ACSM2A CAND2 SIPA1L1 HOXB9 DUSP5 OVOL1 RAPGEF1 ARHGEF4 KCNAB3
RBPJ SH3TC1 TBP HR SLC4A5 RNF31 MGMT DPYS VPS51 HTR3B TRPC7 RTN3 CSF3R BMPR1B LAMP3 TBC1D19 MTNR1B PRDM2 ADORA2A ALKBH1 FKBP8 STAMBP FAU ZNF675 CDC42EP4
HTATIP2 EPHX1 GPR137B AKAP3 TMEM53 MICAL2 RRP1B TULP2 UGGT1 CUX1 TTC12 TNFRSF10C MAPK6 CD37 CCR7 ODF1 NXPH3 SLC6A16 SNN CYREN NUP98 FFAR1 CNDP2 H2BC17 SNX27
SNAPC1 ATOSB RBM42 PIAS2 ACTN1 CDK16 KLHL9 STYXL1 CHAMP1 CENPO TMCC1 PISD KLK5 NOL10 MOGAT3 ZNF141 ARSL PAAF1 KCNK13 SNRPD3 TBC1D22B KL GTF2F2 RDH14 BHMT
UPB1 NTM EPB41 TMEM212 NRIP2 METTL16 PMS2 CLBA1 TNFSF15 AANAT FUT4 MLLT1 CYP2E1 ZNF573 TNFRSF4 PDE8B SLC30A9 OVOL3 SLC9A7 PPP2R3B TRIM68 DYNC2I1 SCGB1D2 HPCAL1 RAPGEF2
IL1RAPL1 PER2 CCDC177 SOCS4 FHIT FOXD3 SOX1 SCYL3 SPANXB1 ADGRF1 OAZ3 PRM2 GNGT1 TCF3 FANCC BCL3 NSD1 LOC124906748 DDX51 DYRK1B CATSPERG ANGPTL3 SHOX ACSBG2 SLC24A4
TKTL1 GRM4 RPE QDPR ZNF239 LEFTY2 PRPF6 GMPS ZNF253 TBC1D9 FOXO3 RNF39 AOC1 HTR7 SSX2IP BANP FBXO38 ZNF682 TEF MSH5 GP1BA NEUROD2 RIPOR2 HINT1 IL13
ZFY LIN7A LRRC41 CFTR GNA14 TSSK1B KLF3 GRB14 IREB2 ZC4H2 FOLR2 CGRRF1 NRBF2 DEFA3 TESPA1 RPN1 AKAP11 TREX2 NKX6-1 JPH3 CYP2C8 RPL34 MAGEC1 CEBPE CPT2
MRM2 SLC39A1 LIPG PUDP RHOG STXBP3 PARP11 SPATA31C1 CLEC4M OR1D2 OR10H3 INPP5B CDH22 LINC02210-CRHR1 RARG ADGRG3 GALR2 HHEX CNOT3 ANKRD34C PTBP2 HECTD3 SELENBP1 RBBP8 GTF2E2
SPAG7 PDLIM5 GPR27 HYAL4 DDX43 ERH ABCB9 ASB13 CSGALNACT1 CTSW HBB PDE6B MRPS18C IMPA2 CCDC198 PHF24 DCSTAMP SERPINB4 NAT10 LGR4 PRPF4 BMP10 COLQ TAF1 MAGEB3
CREBZF CYP2B6 HOXB8 DNAJC16 ERCC5 TDRD12 COL18A1 RALGDS TNF MTNR1A METAP1 SIRT4 ZKSCAN3 UTY RCOR3 ACVR1 IPO4 TLR3 INF2 TEC NR1D1 BANK1 ANKRD17 PRKN SUV39H2

Decreased expression (861):
HACD3, GOLT1B, KDM3A, DNM1L, SCAND1, SPAG4, PPP2R3C, CD320, VAT1, THAP11, MRPS2, GTPBP8, UGDH, DHRS7, CCNB1, HERPUD1, TCTN1, PGM1, BLCAP, ACAA1, TM9SF3, ZW10, PDZD2, PCCB, KHDC4,
RGS2, PSMB10, LOC124907782, MYLK, FASTKD5, TRAPPC3, CD58, INTS13, MYC, HSPA8, YARS2, RECQL, CDC25B, CCNH, STAT1, TTC13, TMEM109, RPP40, KAT2A, PLOD1, SPON2, SSR1, GOLGA4, IGF2BP2, TENT4A,
PCDHB16, NLRP2B, RBM34, DERL1, PAEP, FAM20B, SKIC3, COMMD3-BMI1, SOX10, HSPA12A, PYROXD1, VKORC1, DEF8, TXNDC5, BNIP1, PIH1D1, TRIB3, TATDN2, SYNM, ETFA, LTBR, ARHGEF18, ENTPD6, CHEK1, MED21,
MMP24-AS1-EDEM2, ENDOG, TIMM44, SEC16A, PPWD1, LBR, ASCC3, SMG8, C1R, TRIM39-RPP21, TUBB2B, GSTM2, SIRAL2, NDUFA9, MYBL2, LAGE3, MAD2L1BP, CAPRIN2, SACM1L, MUC6, EIF4EBP1, LRRC59, SKIC2, POGLUT1, HINFP,
CCDC59, IFNGR1, TCEAL4, SERPINE2, PRDX4, PRKCQ, NLRP4, SNRPC, PSMB8, BTN3A2, DROSHA, CLPP, INPP5E, PTGES3, SNCA, EXOSC8, CHKB, SHFL, CCDC91, DEK, CRBN, ABCC10, METTL9, HEATR3, SERPINF1,
KCNIP1, MYDGF, TOMM70, PAQR3, CIAPIN1, RRAGA, NOL7, PGM3, CASP3, VSIG4, KIRREL1, PLTP, RAD21, PEX2, GAS7, CHL1, PLIN2, PPP1R13B, CARS2, NACC2, TWF1, TMEM45A, IL32, ERGIC2, GOLGB1,
CNPY2, SV2C, PEG3, COPS7A, LINC02762, GIMAP4, SRPX, VLDLR, SIGIRR, TMED1, TRPC4AP, SNX10, RPUSD2, MLEC, UQCC1, TRIP13, NPDC1, TNFRSF1A, IDH3A, TNFAIP3, RXRG, TMED10, ARHGAP8, ITIH5, PTPN7,
EN1, RARS1, DDX47, SATB1, AP1S2, ACTL6A, ARHGEF3, MRPS10, VPS4B, HADHB, ADGRG2, ILF2, RPL8, TMED3, DHX40, GLT8D1, PCBD1, MCTS1, LIPF, HOXA5, FLOT1, CCL11, ECT2, ADGRB3, CTSK,
DDR2, CYB5R3, CDC16, CFAP44, FUT1, UQCRC2, ORC6, NECAP1, LGALS1, CMTR1, NFS1, HSPE1, MIA, TSPO, CZIB, LPGAT1, PHKB, YBX3, ABCA8, SLC18A2, ZNF266, ATP4B, ABHD14A, PMM2, ARPC3,
SERPINB6, GAS2L1, KIZ, TNFSF18, GYPC, SLC25A32, HYOU1, MRPS15, FXN, CHURC1-FNTB, PSMC3, ECI2, NME1, CUL7, EDN3, STAM, TPST1, HEXB, MEMO1, ZNF432, CMAS, TMEM255A, PSMD12, DDX52, PRP4K,
MT1M, DTYMK, LACTB2, ANGPTL4, PLS1, CHST11, XPOT, PRPF31, GFOD1, ING4, CDCA3, DDX1, DLK1, NLGN4X, PSMC5, UBA5, LPAR6, LNX1, TIMP2, MYG1, TMEM231, CHRM3, HDLBP, ETHE1, ASTN1,
ETV5, SRFBP1, FKBP9, TMEM204, BTN3A1, PLOD3, BHLHE41, CRYBB1, SLC35B1, EDF1, BMAL2, IL11RA, DYNLL1, TAF11, RNF2, HEBP2, IQCB1, DENR, CCNC, C5, TUBB6, NENF, MAIP1, HSP90B1, DNAJC5,
IBTK, COG7, ENC1, PRR5, RPAP3, MRPL58, ERBB2, KLHDC8A, RHOBTB3, CEP290, TGFBR3, AHR, YEATS4, KRT81, ANXA6, CPSF4, NBPF19, NOL11, ZNF133, PLK1, RWDD2A, RAD51AP1, PGC, XAF1, PDIA6,
PCDH17, GNPAT, UTP18, KIF18B, TMEM50A, SNX1, ADAMTS9, THBS1, C1S, IL1RAP, ASIC2, MRPS18A, SEC13, MAGOHB, CD55, EXOSC10, PSAT1, FCGBP, NXF2B, HOXA4, RTCB, IST1, KRT86, ATF6, DCTD,
PEPD, TMED2, MLLT11, BMPR2, PPP2R5E, PSMA4, PSMA3, PECR, GSDMD, EIF3L, ATP4A, ADGRG6, DYNC1LI2, TIPIN, PRR7, NEK11, PHIP, MYO6, CBLIF, BNIP3L, FICD, CALM3, SLC4A3, PSMB9, RSAD1,
CAND1, IRF1, RNASE7, CSAD, RPS5, CEBPD, CEBPZ, LMF2, NUDC, LONRF3, TTK, FAM174B, SESN1, KXD1, FILIP1L, EFHC1, BSDC1, LOC124907837, SF3B5, TCF21, AGBL5, IRF9, NDUFA8, RABIF, MTMR11,
RBL2, POLR2C, DNASE2, FYN, EPYC, MAPK9, LYRM4, GGH, ABHD4, SLC7A5, LCP2, FERRY3, MRPL16, PROS1, CD164, AZIN2, MAFF, HLA-E, NCK2, SLC25A20, DBR1, GATA4, PLEKHA4, NME2, PLCB3,
CENPA, OBP2A, TRMT2B, RHBDF2, WBP11, FCGR1A, RNMT, SAMHD1, MS4A6A, PPM1A, HAAO, SLC35A5, TFPT, HNRNPAB, BIN2, ZNF593, ENOPH1, KATNIP, NXT1, VPS45, LIMD1, MPST, SASH1, CASP8, TIPRL,
FNDC4, OLR1, ODR4, FCGR2A, GGA1, IP6K2, TRAF3IP3, PPP1R8, HIVEP1, NSMCE4A, CDK3, MTCH1, SERF1A, PLA2G2A, MTPAP, EMC7, STMN1, AAR2, TIGAR, MAP3K4, UBE2A, FGF12, CHUK, KARS1, TESK1,
NOL3, MAP3K6, OAZ1, MRPS22, NFKBIA, B4GAT1, RNF19A, CANT1, RPS19, PWP1, RANBP9, COPS8, EGFL8, ICE1, MTOR, ZWILCH, INTS14, MERTK, MYO1F, SERINC1, PKDREJ, PCID2, NDUFS6, PTX3, ADAM23,
CRELD1, HLA-G, FAM50A, SH3BP5, ST8SIA1, PRNP, BIRC2, ALX1, PPP2R5D, FBLN5, BTN3A3, RNF113A, TMEM222, HPGDS, GORASP1, ISLR, IRAK1, ATP1B2, NUP85, UFL1, SULT1A2, RHOC, ST6GALNAC5, NKX2-5, EPS8,
MCTP1, TMEM74B, PPP1CC, POLR2F, RNF130, MORF4L1, TBCC, PSME1, AGAP1, FCGR3B, SYNGAP1, PTCD3, HCLS1, MRPS16, EEF1E1, PGAP3, TRIP4, CMPK1, GRB2, TUBA1B, TENT2, MRPL35, PRELID3B, BCHE, SPCS1,
PTGER4, STARD3, PRAME, HIKESHI, TBC1D8, ADPGK, ZC3H11B, BNIP3, IMPA1, SNTB2, FOSL1, SPART, CENPQ, THUMPD1, HARS1, NXPE3, COPB2, RANBP2, HELZ, HAX1, KCTD12, EIF3D, SIGMAR1, CRIPT, DNAJB1,
UBP1, RPL18, MMP7, MAN1B1, MRPL3, VNN1, CTDSP1, HLA-F, NOL12, EPS8L3, TRIL, SMARCD2, SLIT2, ACTR6, RTCA, JAK2, RHOT1, SLC28A2, MCCC1, RIPK1, CDK1, COX7A2, B2M, PIGK, SERP1,
GADD45B, PIGQ, ECEL1, TPCN1, FAM169A, DLGAP3, ANKS1A, FAR2, CERS6, MEAF6, CHST1, CHORDC1, TEX264, HDAC2, SUMF2, SUMO4, SNRPN, CKLF-CMTM1, TACO1, NUBP2, TWF2, GTF2H2C, GATC, FCMR, KIF23,
TRAP1, MS4A4A, HOXB5, MPHOSPH6, ARFIP2, SKAP2, SSR4, OSTM1, IFT52, AGL, GBX1, PCDH12, ENO2, TAFAZZIN, TSHZ2, PMCH, GNL3, PCSK1N, DNAJC9, NIT2, CPLX2, SNRNP35, CYP19A1, MZF1, NBPF3,
ZNF322, FZD1, MARS1, RLBP1, SMIM10L1, MYOT, SSPN, NDUFB7, ZNF518A, MECR, SP2, RASA2, ANXA5, RNF114, TYK2, ADCY7, KIF3C, DYNLRB1, GREM2, WDR7, ICAM3, MED27, SIX6, SCAMP5, CDR2,
SLCO1C1, VPS72, PDIA2, MACROD1, SMNDC1, LARS2, ANAPC5, ALDH9A1, LYVE1, PTS, TRAM1, COQ3, UBE2J1, MCUB, RHEB, FAM174C, PSMC6, TRIOBP, CD93, KRT9, PIN4, RAB15, TMEM184B, HMGCR, RIMBP2,
MAGED4B, ABCG5, PARVB, LZTFL1, IRF8, GSTO1, SEPTIN8, GIPC2, ATXN7, ABCA5, RCBTB1, NEK4, KDELR3, CEBPA, PSMD9, CCL5, TMEM214, CCT2, MAN1C1, RBM6, TMEM39A, STAT5B, UBXN8, DDX5, NDUFS3,
NDUFAF4, NPIPB4, CALR, PTPN12, DTNA, TNNI2, ANKRD10, TSEN2, SQSTM1, CD3D, LAX1, CDKN1B, DENND4A, DNAH6, PROM1, NDRG1, ELOC, DEXI, CERK, NELFB, DEFA5, APTX, STEEP1, LHPP, ETAA1,
BRME1, DEF6, PCNP, FAIM, CCNT1, CTNNBL1, FHIP2B, TMED9, FGF21, IL10RA, WIPI1, TXNIP, CARD9, CCNA2, MORC4, ADA, MRPS17, ST6GALNAC2, CALHM2, FBXO5, RCE1, TUBA1A, SPA17, HOMER1, H2AC25,
PDPN, RPS6KC1, TNXB, PCSK5, FYB1, RABEPK, S100A1, KDELR2, SUPT4H1, FEZ2, PSMD13, IFT81, ASDURF, TUBB2A, SPDEF, TUBG2, ABCB1, HOMER3, B3GAT1, ECSIT, NTHL1, NCALD, LZTR1, UBA2, PTOV1,
DHX35, UTP11, GAMT, DNAJC8, WDR48, BTN2A1, PACSIN3, PMPCA, MAP3K3, PPP1R11, PINLYP, FASTKD3, PCDHB11, C1GALT1C1, M6PR, MGST3, UBE3C, CEP350, GTPBP2, MRPL37, SRPK1, DRAM1, CHMP2B, OPTN, VTA1,
PPIB, KPNA2, DNAH9, INHA, SNAP91, P4HTM, HP1BP3, MAN2C1, NCAM2, HSBP1, DOLPP1, ESF1, CCNL1, SLC7A7, DET1, SPAST, TNFRSF21, AMIGO2, HMGCS1, MOXD1, BCL7B, HOXC4, COQ9, HSP90AB1, KRR1,
IL17B, ZNF410, NCKAP1, EFCC1, TOPBP1, HAPSTR1, HOXC11, ZNF862, LHX6, ACLY, NUP37
